Gene list: Endogenous Ddx5 Coactivator Fra-1 GSE112962 2
Species: Homo sapiens
Database: Enrichr library RNAseq Automatic GEO Signatures Human
Study: GSE112962
Set type: genes differentially expressed between conditions of a GEO RNA-seq study

Up-regulated or higher (250):
TNFAIP3, C1GALT1, PARP12, GXYLT2, ATP8B1, CD274, CCDC71L, CXCL11, CLU, TDRD7, GBP4, ACTA2, GCA, MME, TDO2, NEDD9, ACOD1, HERC5, PTGER4, PSG5, OAS1, BST2, ADAM10, SIM1, POSTN,
C3, ST8SIA4, ITGAV, ADAM9, TLR3, USP53, PLSCR1, MGP, IFI44L, GRAMD2B, TNFSF18, TNFSF10, LAP3, C1R, XAF1, PCSK9, IRF1, C2CD4A, DCLK1, IFI44, DEPP1, NCOA7, PODXL, ZNFX1, SEMA3D,
CSF1, TRIM45, CH25H, GBP1P1, IRF9, GASK1B, GBP3, NQO1, PLEKHA4, PPM1H, CCDC80, IFIT1, MAN2A1, ARRDC3, SCD, TAP1, TNFRSF1B, RBMXL1, PMAIP1, KLF4, WNT2B, KCTD12, IFI6, ARL5B, GPC6,
SPARC, RP11-500M8.7, SACK1B, COL5A2, PCDH1, MR1, NOCT, RNF19B, CFB, CSRNP1, LRP1B, ARID5B, SLFN11, SHFL, TNIP3, PEG10, TTC13, TTC39B, ITPKC, SERPINH1, IFI16, TLCD2, NAMPT, ZCCHC2, SLFN5,
MFSD6, SULF1, BACH1, ABLIM1, NAMPTP1, CNTNAP3, TRIM22, TAGLN, GBP2, ELF3, STOM, PLXDC2, HMGCS1, PNPT1, C1S, ISG15, IRF7, PARP14, COL4A5, ICAM1, NKX3-1, MCAM, RSAD2, SLC15A3, SEMA3A,
PNRC1, PDP1, COL3A1, RP11-697N18.3, ELF1, DDX60, CLCA2, LIMA1, CDKN2B, GBP5, OAS3, MX1, ZFYVE26, IFI35, SELE, RIMS2, CTSO, IFIH1, PGM2L1, CAT, CDH6, WARS1, GBP1, CPA4, SPRED3,
IFIT2, MX2, RCAN1, STAT2, RBP1, SPRY1, CCPG1, CDH3, RIGI, DTX3L, EIF2AK2, NECAB1, SLC44A2, IFI27, TRIM25, COL15A1, SERPINI1, UBE2L6, KCNH1, STING1, ALDH3B1, SAMD9, APOL6, TRANK1, TENT5A,
SP110, SCARA5, IFIT5, SOCS3, NCAM2, TSLP, SLC39A8, VSIR, CXCL10, IL20RB, NFE2L1, CD109, MEST, IFITM1, HERC6, VCAM1, CMPK2, PARP9, FZD4, ADAR, RTP4, EPHA4, TP63, OAS2, CFH,
TNFAIP6, CCL5, DDX60L, SP100, NLRC5, BIRC3, KLF9, TNFSF15, HLA-B, C6, PTX3, IDO1, CTC-435M10.3, IL1R1, ABI3BP, TSPYL2, JAG1, ADAMTS4, SP140L, COXFA4L3, MYD88, JAK2, PLXNA2, SAMHD1, OASL,
USP18, SAMD9L, CRISPLD1, HPSE, SNED1, PCK2, LPCAT3, IFIT3, PLAT, TRIM69, MAL2, BLZF1, EPSTI1, STAT1, IFNB1, CYP1B1, TRIM14, HTR2A, ZC3HAV1, CLSTN3, LUZP2, SCG2, TGFB2, APOL2, TMTC1

Down-regulated or lower (250):
POLR2G, CHAF1A, ABHD10, DDX5, MYBL2, ZCCHC17, KCNK3, EFCAB14, ATP1B1, RRM1, DLGAP5, IRAK1, DKK1, HEXA, GNPAT, HDAC6, BUB1B, U2AF1, E2F1, CDCA5, SKA3, CCNA2, SF3B3, MAEA, TTK,
TTL, TPX2, RGS3, EPHB4, VPS37B, AK3, PCNT, AURKA, CDC45, KIF24, NF2, AOX1, ARFGAP2, CDK2, UBE2E3, HYLS1, HJURP, CENPU, CDC20, CNTROB, RCC1, UBE2C, FOXM1, POLR1G, TOMM34,
SACK1D, CDCA8, GMNN, RIN2, MTFR2, KNSTRN, LRR1, DUSP7, CKS1B, DEPDC1B, DTL, NCAPD2, HNRNPUL2, UNG, AP5S1, PKMYT1, ZNF703, BUB1, RGMB, TGOLN2, CDCA4, CCNB2, DDX11, CEP89, AURKB,
APLN, MCM10, RAD18, GTSE1, GLO1, TBCD, AASDHPPT, DCLRE1B, GADD45A, KIF3C, LIN9, SKIC8, SUPT20H, DNAJB5, TMEM184B, RP11-512M8.5, UBL4A, VIM, KIF23, DTYMK, TROAP, NPTX1, RAD54L, CENPW, GINS3,
TMEM158, SHPK, CEP72, SAP30, KNL1, MLLT10, CIP2A, ARSI, ACTG1, PPP2R5D, KIF2C, INPPL1, KIF4A, YARS1, CIT, DNAAF5, KIF18B, TCOF1, S1PR1, SPAG5, CDC6, TMEM201, ZWINT, SAPCD2, TRMU,
NDC80, FIRRM, VPS25, WNT5B, ZFTA, CXXC1, HMGB3, PBK, CENPP, ARL4C, NUF2, SEMA7A, LIG1, PHF23, EDN1, MAD2L1, PLCG1, DCTN2, KIF20A, CDC25C, DUSP4, APOBEC3B, RAD51AP1, ERCC6L, LDLRAP1,
INCENP, FBXO5, CKAP2L, ZDHHC16, DENND10, SHISAL1, DHX33, EXO1, TRIP13, NCAPG, BRAT1, SLC6A6, FAM171A1, CH507-9B2.5, WDR62, RAD51, SNX9, KPNA2, FERMT1, TACC3, RFLNB, RPN1, BIRC5, USP43, EFR3B,
HAUS8, PSEN2, WRNIP1, PXDC1, PIMREG, TUBA1B, RP11-435I10.4, KIF11, RRM2, DCAF4, CDT1, ALDH9A1, ENOSF1, TCF19, NRG1, AUNIP, UBE2Q1, HPCAL1, MKI67, TUBB, SH2D5, NCAPH, REEP4, C1orf174, DDX39A,
PCNA, EIF3D, CDR2L, PNP, PRC1, SHISA2, CENPF, CERK, CARD10, CXCL1, RACGAP1, ACOT7, COQ8A, PAK4, CENPA, ARHGEF2, FAHD2A, PTTG1, URB1, KLHL21, TRAIP, LAPTM4B, RP11-673C5.1, TLCD3A, ESPL1,
TMPO, GLUL, PARP2, UBE2S, GDNF, MTFP1, FANCI, PLD6, PLCB3, RELT, SCPEP1, ATOX1, ORC6, BORA, KIF22, NCAPD3, PFKP, CCNB1, GEM, TUBB6, SHCBP1, CKB, PTPRZ1, PLK1, CDCA3
